Organism: Homo sapiens
Source: Enrichr library LINCS L1000 Chem Pert
Set type: genes differentially expressed after treatment with a drug or compound
Resource: https://clue.io/

Up-regulated or higher (3):
ACKR4, PDE4DIP, SLC29A1

Down-regulated or lower (24):
ADAM17, IL6ST, DLEC1, PTPRC, XK, ACAT2, BCLAF1, TALDO1, EPAS1, POLE2, LIN7A, CTRB2, ARHGEF18, GYG2, HUS1, ARHGEF17, TANC2, COPS8, ANKRD12, MRPS2, CDK19, ANXA2P2, ASB4, AKAP13

Set: CPC020 PC3 24H-warfarin-10.0
